# Decreased resistance to drug in CH12F3, A-966492 2.5 µM

Organism: Mus musculus
Source: BioGRID ORCS
Library: CRISPRn targeted mouse library (Liu, 2020) (CRISPRn, knockout, Cas9)
Format: Pool, negative selection
Genes scored: 566
Analysis: MaGeCK
Hit criterion: Score.1 (p-Value) < 0.05 AND Score.2 (FDR) < 0.05
Study: Liu X (2020), PMID 32355287

The authors combined chemical screens using 36 DNA-damaging compounds with targeted CRISPR knockout screens focused on 414 DNA repair genes in the mouse CH12F3 lymphoma cell line.

Hits (51):
- Fancg (Fanconi anemia, complementation group G): p-Value 4.96e-06
- Tonsl (tonsoku-like, DNA repair protein): p-Value 4.96e-06
- Fancc (Fanconi anemia, complementation group C): p-Value 4.96e-06
- Fanca (Fanconi anemia, complementation group A): p-Value 4.96e-06
- Fancm (Fanconi anemia, complementation group M): p-Value 4.96e-06
- Fanci (Fanconi anemia, complementation group I): p-Value 4.96e-06
- Ppp4c (protein phosphatase 4, catalytic subunit): p-Value 1.49e-05
- Pcna (proliferating cell nuclear antigen): p-Value 3.47e-05
- Lig4 (ligase IV, DNA, ATP-dependent): p-Value 5.46e-05
- Polb (polymerase (DNA directed), beta): p-Value 6.45e-05
- Faap100 (Fanconi anemia core complex associated protein 100): p-Value 7.44e-05
- Mad2l2 (MAD2 mitotic arrest deficient-like 2): p-Value 0.000184
- Hinfp (histone H4 transcription factor): p-Value 0.000213
- Fancl (Fanconi anemia, complementation group L): p-Value 0.000253
- Supt6 (SPT6, histone chaperone and transcription elongation factor): p-Value 0.000253
- Esco2 (establishment of sister chromatid cohesion N-acetyltransferase 2): p-Value 0.000253
- Fancb (Fanconi anemia, complementation group B): p-Value 0.000263
- Atm (ataxia telangiectasia mutated): p-Value 0.000293
- Mus81 (MUS81 structure-specific endonuclease subunit): p-Value 0.000422
- Helq (helicase, POLQ-like): p-Value 0.000432
- Lig1 (ligase I, DNA, ATP-dependent): p-Value 0.000432
- Xrcc3 (X-ray repair complementing 3): p-Value 0.000541
- Polg2 (polymerase (DNA directed), gamma 2, accessory subunit): p-Value 0.000581
- Swi5 (SWI5 recombination repair homolog (yeast)): p-Value 0.000581
- Nhej1 (non-homologous end joining factor 1): p-Value 0.00066
- Chd1l (chromodomain helicase DNA binding protein 1-like): p-Value 0.0007
- Mdc1 (mediator of DNA damage checkpoint 1): p-Value 0.00072
- LTO1 (ABCE maturation factor): p-Value 0.000769
- Fancf (Fanconi anemia, complementation group F): p-Value 0.000829
- Mcm9 (minichromosome maintenance 9 homologous recombination repair factor): p-Value 0.000859
- Sem1 (SEM1, 26S proteasome complex subunit): p-Value 0.000948
- Smc3 (structural maintenance of chromosomes 3): p-Value 0.000958
- Rpa3 (replication protein A3): p-Value 0.00106
- Fen1 (flap structure specific endonuclease 1): p-Value 0.00112
- Spidr (scaffolding protein involved in DNA repair): p-Value 0.00116
- Mre11a (MRE11A homolog A, double strand break repair nuclease): p-Value 0.00131
- Cdk9 (cyclin dependent kinase 9): p-Value 0.00136
- Pola1 (polymerase (DNA directed), alpha 1): p-Value 0.00142
- Rad21 (RAD21 cohesin complex component): p-Value 0.00146
- Eme1 (essential meiotic structure-specific endonuclease 1): p-Value 0.0016
- Rad54l (RAD54 like (S. cerevisiae)): p-Value 0.00173
- Fancd2 (Fanconi anemia, complementation group D2): p-Value 0.00238
- Hspd1 (heat shock protein 1 (chaperonin)): p-Value 0.00238
- Rnf168 (ring finger protein 168): p-Value 0.00249
- Esco1 (establishment of sister chromatid cohesion N-acetyltransferase 1): p-Value 0.00287
- Rfc1 (replication factor C (activator 1) 1): p-Value 0.00316
- Rtel1 (regulator of telomere elongation helicase 1): p-Value 0.00353
- Rad17 (RAD17 checkpoint clamp loader component): p-Value 0.00359
- Pole2 (polymerase (DNA directed), epsilon 2 (p59 subunit)): p-Value 0.00385
- Brca1 (breast cancer 1, early onset): p-Value 0.00394
- Ruvbl2 (RuvB-like AAA ATPase 2): p-Value 0.00404

Cells: CH12F3 (Lymphoma Cell Line)
Setup: Drug Exposure, 12 Days, A-966492 2.5 µM
Phenotype: response to chemicals
